Organism: Mus musculus
Source: Enrichr library Drug Perturbations from GEO
Set type: genes differentially expressed after treatment with a drug or compound
Resource: http://www.ncbi.nlm.nih.gov/geo/

Up-regulated or higher (252):
Ifi27l2a, Xpnpep2, Ifit3, Prl2a1, Cdx2, H2-Q10, Hspb1, Fabp1, Toe1, Ubald1, Kcne3, Lgr6, Rec8, Pnlip, Prss1, Plbd1, Ehhadh, Mrm3, Try5, Actl7a, Pax7, Cela3b, Mphosph6, Pcdhb6, Pm20d1,
Kcnmb4, Krt86, Haus1, Gzmk, Cav1, Qpct, Ada, Hmgcs2, G6pdx, B2m, Rsl1d1, Trim16, Sgk1, Aanat, Hopx, Mme, Reln, Klk10, Il31ra, Csnk1e, Tusc2, Ccn2, Csrp1, Hyal1, Psca,
Tm4sf5, Cyp2b10, Cep85, Aatk, Ctrl, 4930483J18Rik, Aldob, Lsm12, Slc7a9, Bcat2, Slc38a5, Il3ra, Gm3373, 2010106E10Rik, Cyp3a13, Prkg2, F8a, Nts, Cd24a, Ccl5, Dpp4, Pnpo, Rcan3, F3, Pnliprp1,
Zfp65, Rnf186, Ccn3, Ushbp1, Iglv1, Cel, Abcc6, Cinp, Fhdc1, Lct, Angptl7, Fam43a, Cldn2, Prap1, Gbp2b, Tmem242, Txlng, Reg2, Tpmt, Apob, Krt12, Lypla1, Sgk2, Cnn1, Gm16136,
Cyp3a25, Igkv12-46, Ugt1a10, Lipt2, Slc10a2, Fut4, Mical2, E2f5, Ifnab, Cacnb3, Tnc, Slc15a2, Alox15, Gp2, Ctrb1, Cpa1, Cat, Cldn8, Vwa1, Nr1d1, Sult1d1, Plscr1, Ankrd33, Apoa1, Arg2,
Zfp386, Defa5, Hkdc1, Hepacam2, Noc3l, Igkc, Clec4a2, Rhcg, Hsf4, Znfx1, Apoc2, Soat2, Trpd52l3, Akr1b7, Cbr3, Tnfrsf4, Sumo2, Optc, Best2, Ccl6, Helz2, Cntln, Ifi202b, Fcgrt, Atp12a,
Pkig, Cyp3a11, Slc26a6, LOC433053, Cyp4v3, Kcna3, Trip6, Slc35d1, Apoa4, Tagln, Osr2, Ptprv, Neat1, Lypd8l, Dbh, 2410002F23Rik, Prodh, Amy2a4, Abcc2, Ppp1r1b, S100g, Rnase1, Idh1, Leap2, Slc47a1,
C79015, Cirbp, Ogn, Col4a3, Adamdec1, Asb8, Ces1d, Fxyd4, Il1rl2, Wbscr25, Mc2r, H1f0, Hal, Gzmb, Gm4076, Sp100, Aldh6a1, Bcl2l15, Cela1, Khk, Crip2, Prss2, Chst4, Speer3, Col16a1,
Akr1b8, Lgals6, Reg1, Clec2d, Zfp652, Tsks, Prss3, Mt2, Syt8, Rgs11, Ppm1d, Dpyd, Nmnat1, Zswim7, D8Wsu26e, Aoc1, Dao, Slc5a4b, Postn, Myl9, Sesn1, Gabrd, Cpb1, Prss3b, Mims2, Samd4,
Cela2a, Mrto4, Mt1, Gpr12, Gm9706, Pcsk4, 1810055G02Rik, Wnk4, Itln1, Sult1a1, Hnrnpr, Mat2a, Scgb1b2, Mttp, Apoc3, Ftl1, Ace2, Zfp960, Cpa2, Cfap36, Rbp2, Ces1g, 1810065E05Rik, Gzma, Rph3a,
Actg2

Down-regulated or lower (348):
1200015M12Rik, 1200016E24RIK, 2010003K11Rik, 2510009E07Rik, 2700079J08Rik, 3930401B19Rik, Abhd3, Acta1, Actn2, Adipoq, Airn, Akap10, Akna, Alkbh3, Ankrd44, Anxa8, Apobec3, Apoe, Aqp4, Aqp8, Arf5, Arhgap35, Arhgdib, Arln, Arrdc4,
Atad2b, Atf3, Atm, Atp8a1, B3galt5, Bach2, Bag3, Basp1, Bco2, Birc5, Blk, Bnip3, Bod1l, Btg2, Btg4, C1ra, C3, C9orf72, Ca12, Ca3, Camk1d, Capg, Casp8ap2, Ccdc71l, Ccdc88c,
Ccl19, Ccl21a, Ccnl1, Ccr6, Cd22, Cd3d, Cd48, Cd52, Cd53, Cd55, Cd74, Cd79a, Cd79b, Cd83, Cd8b1, Cdk1, Cdk9, Ceacam12, Cfd, Cfp, Chdh, Chordc1, Clca1, Clk1, Clmn,
Clu, Cma2, Cmtm8, Cnn2, Cnr2, Commd7, Coro1a, Cpeb2, Creld2, Crlf3, Crybg3, Csf2rb2, Cst7, Ctse, Cttnbp2nl, Cwh43, Cxcl13, Cxcl9, Cxcr4, Cxcr5, Cpn1, Cyp2d12, Cyp2e1, Cytip, D17H6S56E-5,
D9Ertd306e, Dcaf12, Ddit4, Cr2, Dennd11, Dnajc9, Dync1h1, Dynlt1a, Ece1, Edn1, Egln3, Egr1, Elf3, Emc2, Emsy, Endod1, Eno3, Enpp5, Epc1, Ets1, Evpl, Ext1, Fabp4, Fabp5, Fabp6,
Fam117a, Fap, Fbxo32, Fbxo33, Fcer1a, Flnb, Fos, Fxyd3, Gadd45g, Gbp2, Gbp7, Gch1, Ggnbp2, Gimap7, Glo1, Glycam1, GM3601, Gna14, Gnpda1, Gpr137b, Gpr137b-ps, Gramd4, H2-Aa, H2-Ab1, H2-DMa,
H2-DMb2, H2-Eb1, H2ac23, H2bc22, H3c15, H4c2, H4c3, Haus3, Hba-a2, Hbb-b1, Hbegf, Hebp1, Higd1a, Hk2, Homer2, Hrh1, Hsp90aa1, Hspa1b, Hspa8, Hsph1, Hvcn1, Hycc2, Icam1, Ifi209, Ifit2,
Ifitm1, Ighg1, Igkv8-30, Iigp1, Il18, Il2rg, Il7r, Irak4, Irgm2, Itgb4, Itgb6, Kcnk5, Klf10, Klk8, Krtap13-20, Lama3, Laptm5, Lck, Limd2, LOC100041885, LOC381765, Lpl, Lpo, Lpxn, Lrg1,
Lrrc58, Ltb, Ltb4r2, Ly6d, Ly6m, Lyz1, Lyz2, Madcam1, Maff, Map3k1, Marcksl1, Marco, Mcl1, Mcpt1, Mcpt2, Mfge8, Mfsd6, Mki67, Mmp15, Mndal, Ms4a1, Ms4a4b, Msn, Mthfd2, Muc1,
Mup7, Myo1g, Myo5c, Myzap, Napsa, Ncbp1, Ndst1, Nenf, Nfe2l1, Nfkbil1, Nfkbiz, Nipal2, Npc1, Nrros, Nt5e, Nup210, Orc6, P3h4, Pam, Parp14, Pbp2, Pde6d, Pde9a, Pdgfa, Pex5l,
Pik3r4, Pla2g12b, Pld4, Plet1, Plxna2, Pnliprp2, Pnp2, Pou2af1, Prdm1, Prkcb, Prpf38b, Cap1, Psat1, Pstpip1, Ptprc, Ptprcap, Rabep2, Rac2, Rassf5, Rbp1, Rdh9, Reg3b, Reg3g, Ripor2, Rnd3,
Zfp36, Rnf6, Rpa1, Rprm, Rsbn1, Rsrp1, Saa1, Saa2, Saa3, Samd8, Samhd1, Sash3, Satb1, Scd1, Sdc4, Sell, Sema5a, Septin1, Septin10, Serpina1a, Serpina3g, Sfn, Sh3bgrl2, Ski, Skic2, Slc15a4,
Slc29a4, Slc44a3, Slc5a11, Socs3, Sorl1, Sp1, Sp3, Sprr1a, Spta1, Srgn, St6galnac1, Stc2, Stk25, Stxbp1, Suox, Susd6, Swap70, Sycn, Syk, Tcra, Tgm3, Tgtp1, Tifa, Tm4sf20, Tmbim1,
Tmcc3, Tmed3, Tmeff2, Tmem140, Tmem37, Tmem39a, Tmem71, Tmem87a, Lcp1, Tra2a, Trf, Trrap, Tsc22d3, Ubd, Upf3b, Was, Wnk1, Xlr4c, Zcchc18, Zfp46, Zfp689, Zfp932

Gene list: quercetin DB04216 mouse GSE4262 sample 3431
Study: GSE4262
